# BA-06-RE84_1uM

Organism: Homo sapiens
Source: Harmonizome dataset NIBR DRUG-seq U2OS MoA Box Gene Expression Profiles
Set type: drug perturbation
Association: gene-drug perturbation associations by differential expression of gene following drug perturbation
Measurement: gene expression by RNA-seq

Dose=1uM, 2-Oxo-1-phenacyl-4-[4-(thiophene-2-carbonyl)piperazin-1-yl]quinoline-3-carbonitrile, Macrophage Migration Inhibitory Factor (MIF) Inhibitors targeting MIF (Novartis, 21081936)

Increased expression (15):
UBC, COX5B, SSR4, RPS21, RPS29, C19orf33, ROMO1, PSMB3, ZNHIT1, RPS11, RPLP2, RUVBL2, ELOB, RPS28, COX8A

Decreased expression (40):
- TCHP (trichoplein keratin filament binding)
- SIRPA (signal regulatory protein alpha)
- PTPRA (protein tyrosine phosphatase receptor type A)
- YY1AP1 (YY1 associated protein 1)
- ACACA (acetyl-CoA carboxylase alpha)
- PPCS (phosphopantothenoylcysteine synthetase)
- TLCD1 (TLC domain containing 1)
- TMEM65 (transmembrane protein 65)
- CRKL (CRK like proto-oncogene, adaptor protein)
- CCDC90B (coiled-coil domain containing 90B)
- KAT7 (lysine acetyltransferase 7)
- SON (SON DNA and RNA binding protein)
- HNRNPA2B1 (heterogeneous nuclear ribonucleoprotein A2/B1)
- ZCCHC10 (zinc finger CCHC-type containing 10)
- NFASC (neurofascin)
- ZNF268 (zinc finger protein 268)
- SSH3 (slingshot protein phosphatase 3)
- CHCHD3 (coiled-coil-helix-coiled-coil-helix domain containing 3)
- BLOC1S5 (biogenesis of lysosomal organelles complex 1 subunit 5)
- XPNPEP3 (X-prolyl aminopeptidase 3)
- AEBP2 (AE binding protein 2)
- FAM53C (family with sequence similarity 53 member C)
- TMEM9B (TMEM9 domain family member B)
- ESYT1 (extended synaptotagmin 1)
- RNF130 (ring finger protein 130)
- MTFR2 (mitochondrial fission regulator 2)
- CTNNA1 (catenin alpha 1)
- SF3A1 (splicing factor 3a subunit 1)
- CLASP1 (cytoplasmic linker associated protein 1)
- IST1 (IST1 factor associated with ESCRT-III)
- ZBTB5 (zinc finger and BTB domain containing 5)
- HJURP (Holliday junction recognition protein)
- ATF7IP (activating transcription factor 7 interacting protein)
- SLC39A3 (solute carrier family 39 member 3)
- DHX57 (DExH-box helicase 57)
- EIF1AD (eukaryotic translation initiation factor 1A domain containing)
- FSTL1 (follistatin like 1)
- RAB11FIP5 (RAB11 family interacting protein 5)
- NXF1 (nuclear RNA export factor 1)
- TMEM92 (transmembrane protein 92)

Link: https://pubchem.ncbi.nlm.nih.gov/compound/21081936
